# CHEMBL-374350

Organism: Homo sapiens
Source: Enrichr library LINCS L1000 Chem Pert Consensus Sigs
Set type: genes differentially expressed after treatment with a drug or compound
Resource: https://maayanlab.cloud/sigcom-lincs/#/Download

Up-regulated or higher (243):
EIF2AK3, FAM50A, PNMA2, HAS2, XBP1, SEC24D, PTN, ARMCX1, IL1RN, PSMB8, AHNAK2, COPA, KRT15, CREB3L2, TSKU, RDH11, CAVIN3, APOD, BHLHE40, PLEKHM1, SLC16A6, SQLE, COL15A1, HAS1, DHCR7,
COL16A1, INHBA, SLC7A11, FAP, PRUNE2, TMEM45A, RRAGD, XYLT1, HSD17B7, PROM1, PTGS2, AMDHD2, ORAI3, PSMG1, SPON2, CSTB, DOK5, TBC1D8B, CHI3L1, BAALC, CLEC2B, ANGPTL2, ANO1, HTR2B, NAV2,
E2F5, ARMCX2, GALNT6, SPRY2, HK2, GSTA4, CNIH3, CD200, SLC29A2, LIPA, PGM3, CYP51A1, BNIP3L, DDIT4, CTSA, VGLL4, RAB20, RUBCNL, CFB, WDR19, SC5D, LZTFL1, IFITM1, PHGDH, AACS,
SHMT2, SEC31A, CUTA, SREBF2, FAM114A1, PHYH, FMOD, ACBD3, GNPDA1, ERG28, GEM, COMP, JCHAIN, PLPP3, SLC7A1, CCNG2, EIF4EBP1, TPSB2, DYRK3, SLC2A10, MAGED1, PMM2, ANKRD10, FAM117A, DNAJB9,
IDH1, GDF15, ZNF451, VEGFA, PLAT, IDI1, GPNMB, SREBF1, CBLB, SRP54, NEU1, DHCR24, TRIB3, FADS1, PJA2, GALE, ACSL3, IFI16, LSS, KCNK1, VCAM1, LRRC32, CDK5RAP3, SEC13, ARL4C,
GOLT1B, GOLPH3L, AGR2, CD55, LY96, MSMO1, ZCCHC24, TTC3, LRIG1, ATXN1, DDIT3, HMGCS1, COL14A1, ENO2, TP53BP1, NSMAF, YIF1A, RPS4Y1, HYOU1, BCAT1, ARFGAP3, SDF2L1, FGGY, OLFM4, ADAMTS1,
BET1, HERPUD1, NSDHL, LIF, FASN, CDK4, CDC25B, ASAH1, MYO5C, UAP1L1, TMPRSS3, SRD5A1, ASNS, WIPI1, SLC38A6, CHRDL1, MANF, GFPT1, SLC12A8, TPP1, CCN3, KCNJ15, NUPR1, PANK3, BHLHE41,
SLC17A5, CXCL8, UFM1, SLC39A14, NPC2, IL1R1, TFF3, THBS2, EIF1AY, HMGCR, LPIN1, S100A2, SQSTM1, GNE, SOX9, UGDH, PLCB1, FST, LAMP2, RNMT, ACAT2, SOD2, CEMIP, PYCR1, TPSAB1,
FKBP11, NFIL3, ARL1, TNFAIP6, HSPA13, TM4SF1, SCD, ANK2, TNFRSF10B, INSIG1, SPRY1, TMEM135, PDE4DIP, VTCN1, ARFIP2, TFPI, LDLR, IER3, KDELR3, VAT1, POU2AF1, CTSK, CPA3, FADS2, ADAMTS5,
TMEM165, SDCBP, PLA2G15, MTHFD2, ARHGEF2, PDGFRL, PLEKHF1, FDFT1, AKR1A1, RRAGC, KDM5D, ALDH18A1, SULT1C2, NPC1, CUEDC1, QPRT, ZMIZ1, FDPS

Down-regulated or lower (245):
ABCG2 ADM AHNAK AMOTL2 APLP2 AQP3 ARF6 ARID5B ARL4A ARPC5L ATAD2 ATP1B1 AXL AZGP1 BAG3 BAMBI BEX1 CA2 CADM1 CAMK2N1 CAV1 CAV2 CAVIN1 CCDC68 CCN1
CCND3 CCNE2 CD83 CD96 CD99 CDC25A CDC42 CDC42SE1 CDK2 CEMIP2 CENPU CES1 CHGB CHORDC1 CITED2 CLTB CLU COL4A5 CPM CPS1 CRYAB CSTA CTSW CYBA CYTL1
DDX3X DEFB1 DENND1B DHFR DKK1 DLC1 DNAJA1 DNAJB1 DNAJB4 DNTTIP2 DST DUSP1 EDNRB EEF1A2 EFHD1 EIF5A ELK3 EOGT EPB41L4B EPCAM EXOSC9 EZH2 FAM111A FASTKD5 FBLN5
FBP1 FILIP1L FKBP5 FOS FOSB FYB1 FZD1 GADD45A GADD45B GALC GATA2 GCH1 GCLM GJA1 GLIPR1 GPC1 HACD2 HBB HBD HNRNPM HNRNPU HOXC6 HSP90AA1 HSPA1A HSPA2
HSPA4 HSPA8 HSPB8 HSPD1 HSPH1 ID1 ID2 ID3 IER2 IER5 IFI6 IGFBP2 IL18 IL7R IPO13 ITGAE JADE1 JPT1 JUN JUNB KCTD12 KLF10 KLF2 KMT5A KPNB1
KRR1 KRT7 LBH LGALS3BP LMNB1 LY86 MAFB MAOA MAPK1IP1L MFAP3L MSMB MT1E MT1F MT1M MYBL1 MYCBP MYO1B NAAA NAT1 NCAM1 NCOA4 NEDD9 NELL2 NETO2 NID1
NLRP2 NME4 NPY1R NR2F2 NRCAM NUP50 NUTF2 P2RX5 PARM1 PBX3 PCBP2 PDK4 PELI1 PHACTR2 PIEZO1 PLEKHF2 PLK2 PMAIP1 POP1 PPDPF PPM1D PPP1R1A PRAME PRKACA PRKACB
PRKAR2B PSG5 PSMC3 PSTPIP2 PTCH1 PTGER3 PTGER4 PTGES3 PTP4A1 RAD54B RAE1 RBP1 RDX RHOB RRAS2 RRM2 S100A8 SAMHD1 SELENOT SELENOW SEMA3C SERPINA3 SERPINA5 SERPINB7 SESN1
SF1 SFPQ SHC1 SLC2A4RG SLC30A1 SMURF2 SNX10 STK17A STMN2 TBPL1 TBX2 TBXA2R TFAP2C TGFBR2 THBS1 TMPO TMSB15A TOB2 TOR4A TP53I3 TRA2A TRIB2 TRIM14 TRIM28 TRIM36
TSC22D2 TSPAN13 TSPAN7 TUBB2A TUBB3 TUBB4B TUBB6 TXNIP UBE2S WASF1 WNT5A WWC2 ZBTB10 ZBTB16 ZBTB38 ZFHX3 ZNF274 ZNF281 ZWINT ZYX
